Set: K562 PJ34 100NM 24H
Species: Homo sapiens
Database: Enrichr library Sciplex Drug Perturbation Signatures 2025
Set type: genes differentially expressed after treatment with a drug or compound
Resource: https://jaspar.elixir.no/

Up-regulated or higher (499):
NR6A1, AKAP9, EPS15, TRAPPC9, ADCY8, BRWD3, SCAPER, ABCB10, IQGAP2, NEK7, SIK3, PSMC3, STT3B, KLHL24, ARFGAP3, NPRL3, UNC13D, TBC1D23, LUC7L3, ACTR3C, PRKCA, NCOR2, TANK, TMEM135, PICALM,
CPQ, CNOT6L, CUX1, MECP2, KDM3B, MIB1, CAMKMT, PRPF38B, OSBPL8, ASCC3, SNX29, ITGB1, PROC, INTS6L, PSMD5, ZNF248, CDK19, OXNAD1, SEC24A, LIMA1, UBE2D2, TOP6BL, PPM1B, PTK2B, EYS,
SORBS1, ATXN2, APPBP2, ST3GAL2, TRIM33, KDM4C, TBC1D31, QKI, PKM, RAB27B, CD44, DLGAP5, PKN2, CDKAL1, KLHDC4, RPL15, MORC3, NDUFV3, BRD10, INVS, MXI1, CCDC14, ELAVL1, CENPP, PI4KA,
EXOC4, IQGAP1, FGF13, ZNRF1, RERE, SPRED2, RNF168, USP32, DYNC1H1, CASK, GATAD1, DNAH14, TMEM165, OTUD7B, PHACTR4, CTNND1, ANXA11, TMEM87A, DDX55, CUL7, MYO9A, ZNF341, NUP62, CCDC6, NEDD4L,
RNF144A, NUDT3, CDC14A, CNTNAP2, MTOR, USP34, MRTFA, SSBP2, DOCK9, N4BP2L2, DST, RABGAP1L, NBAS, MAVS, ITPR3, CAB39, MYO18A, MAP4, MAP4K5, DDX17, COMT, DNAJB14, CLASRP, CDK13, MAN1A1,
PROSER2, TYW1B, FANCL, PRKRIP1, TMEM245, SSBP3, MTDH, PPP1R9B, HADHA, POLA2, BCL2L13, ARID1B, PXMP2, PPWD1, ASH1L, PTPN4, PRMT1, WNT5B, BRIP1, EHBP1, GNGT1, AMBRA1, SNX2, COG5, MCM9,
NEMF, AKAP12, SMC1A, PLEC, OCIAD1, WDR76, LIN54, CSNK1G2, DRC8, CDC42BPA, ATAD5, AASDH, SLC67A2, RNASET2, FASTKD1, U2SURP, SLC22A23, EXOC2, ZC3HAV1, SPIDR, LNPK, STAM, RBM20, STAU1, SNX14,
XPR1, MTERF1, ARHGEF2, RPS29, SHCBP1, LTBP4, ABCC1, CBFA2T2, DIAPH3, WWP1, AK1, CELF2, SYCP2L, SATB2, KDM1A, EIF2AK1, MAN2A1, LONP2, DLAT, FBXL20, ARMC10, SKI, SPC25, TRPC4AP, COQ4,
MCEE, SART3, DCHS2, CLYBL, MRPL4, GATAD2A, SLC2A13, FRYL, ARMH3, ERBIN, FAF1, CAMK2G, DNTTIP2, PTBP1, WNK1, CEP170, CUL5, HEATR5B, FRMD8, SLC7A2, CDC7, SAMSN1, AFF1, ZSCAN30, PLSCR1,
HMBOX1, RSF1, NETO2, MBNL1, SCFD1, RPS27A, SMARCA4, MSL2, NSD2, USP14, PIK3CB, DAGLB, GNAQ, BZW2, NF1, COPB2, AGAP1, H1-10, SLC25A16, CAND1, UXS1, NCALD, ILRUN, SAMD4A, PPP2R2A,
SHLD1, RABL6, WDR33, KIF16B, GK5, SLC13A3, CLIC4, CDC16, TMEM120B, FRRS1, SLC25A37, REV3L, ABCC4, FAM13A, TDG, PHF21A, YIF1B, ARHGAP12, CD53, DOCK2, STAU2, RREB1, SMC6, BTBD2, SCAND3,
PCDH9, CTSD, MBOAT2, DYRK1A, GSE1, RSBN1, KIF13A, CAMTA1, AFG2A, SMAD3, MAPRE3, PSMD1, TLK1, ADNP, H2AC6, MICU2, NFATC2, ZNF609, HERC4, ADAM10, GATAD2B, PDLIM5, CCT4, RPL29, CEP295,
XPO1, FOXRED1, NUP153, CCDC91, TBK1, EMP3, MLLT10, GALNT15, NFATC2IP, ITGB3BP, SLC3A2, KLHL8, UBE2K, KIAA1958, PARD3B, TCF20, SLMAP, CMC2, STRN3, LPIN2, PPP1R14B, RALY, RAP1B, CNTN5, OLA1,
DNPEP, TUBA1B, MYB, PARN, PIGL, CNST, LSR, TET1, CLSPN, CDC45, TMEM164, GOLPH3L, SEPTIN6, LNX1, AAK1, COPE, RAP1A, MTX2, SAMD4B, ANK1, SRRM2, NCAPG2, GMDS, SEC31A, ZDHHC14,
JAK2, ARHGAP24, STRBP, TFDP2, GOLGA2, KMT2E, TCF12, GOLGA8B, BCL7A, PFKFB4, DHX9, GLRX3, NSF, PWWP2A, GABRG3, CEP76, CDH12, ZNF367, IGSF1, MEF2C, ZEB2, STIM1, CMIP, FNDC3B, TMEM267,
MED13, ACER3, CTSA, EIF3A, EP300, CMC4, RORA, RBFOX2, PRMT7, SRSF10, MOB3A, PPAN-P2RY11, DHRS7B, TBC1D5, NCOA1, PIGU, RAB3GAP2, NAA38, KLHDC10, ARID4B, SRGAP2, PPP1R12B, SNRPC, GFM1, YBX1,
ASXL1, TBL1XR1, ARHGAP6, NANS, FHIT, TOP2B, PTPRJ, SSH2, CEPT1, CELF1, MYO18B, FKBP5, PDE8A, RCSD1, PDE7A, INTS7, TGFB1, PRDX3, PANK2, PCMT1, CMAS, ZMYND8, GTF2IRD1, UBR3, DNAJC8,
YIPF2, OSBPL5, CDC37, WAC, RARS2, DOT1L, TSPAN14, SLC25A40, GNE, RPN1, PARP14, SLC2A3, ADAMTS14, CNKSR3, MAP4K3, MYO1D, VRK1, EXOC3L2, MIMS1, PNISR, RELN, NSD3, ZCCHC7, PHTF2, DHX35,
SCAF11, GON4L, CHST11, ACAD10, LARS2, AGK, PHKB, RCOR1, MSR1, RFX3, PEX14, GNB1, SLC29A2, SCFD2, MARCHF3, PCSK6, ENPP3, IMMP2L, MRPS11, SMG6, BICD1, RPS6KA3, NCLN, MTREX, EPB41,
ANK3, ZNF638, UBE3C, PPIL2, GRB2, RPRD2, GALNT2, DTL, MYH10, NUP107, GFUS, DHX36, SUCLG2, FARS2, RLF, RBMX, RPS6KC1, EMSY, FHL2, DLG1, PPP3CA, ARAP3, SRPK2, BID

Down-regulated or lower (499):
MUSK DNAJB6 FCHSD2 ASPH ATP5MC3 TXNIP CAPN7 MRTFB PSPC1 YWHAG PANK3 XKR3 TSC22D2 RBBP4 TXNRD1 IPO9 ENO1 PHF19 WASF2 NFE2L2 FYCO1 TMED5 KNL1 MACF1 VAPA
SOS1 ST6GAL1 GORASP2 SBNO1 NUMA1 ANKRD11 NCAM2 TET3 NOSTRIN XRCC6 ERCC8 ZNF175 JMJD1C RPL4 GSK3B SSR1 RIPK1 F2RL3 TNPO2 NCOA3 TIMELESS ABCF1 ETFA TTC3 SMYD3
MKI67 DCAF10 AGPAT3 SFTPA2 SLC35D4 SH3D19 CCDC137 KLHL23 TANC2 PLCL1 TYW1 PAAF1 RPS2 SLC38A1 RBL1 R3HDM1 ANXA1 UQCRH TNFAIP8 DNASE1 ADIPOR2 HNRNPR SETD2 LSM8 ENOX2
ORC4 LAPTM4B ANO10 RTN4 CLTC RPS8 SCMH1 TYK2 CEBPZ HBG2 BAZ1B ARHGAP15 BRAF RPL27 ZNF644 FLVCR1 HSP90B1 LARP4 EIF5B RPS7 R3HDM2 SLC7A5 RPLP1 HMGCS1 HNRNPU
RPL28 NUP133 HNRNPA2B1 USP8 ADAR COX6A1 TNPO1 RPS9 HPRT1 CAVIN1 MKLN1 VDAC2 CNOT1 ARHGAP21 JUP KCNQ5 BHLHE40 IGF2BP1 OSBPL3 TMED3 ARF4 MORF4L2 LARP1 BSG TMEM33
SNRPB TMSB10 TRPM7 PPP6R3 TOP2A MTHFD1L UBAC2 ACAP2 SYTL2 SMAP2 ESD SEC63 DENR PPP1R21 HSPA5 NAP1L1 ZFAND3 CENPF ANKS1A SETX PHF14 SMC4 HDGFL3 CLIP1 CBFA2T3
GPALPP1 RPL7L1 SMARCC1 EIF4G1 GSR LRCH3 UBR4 EIF3J NUP98 GPATCH8 NUDCD3 PRELID2 ZSWIM6 SLC31A1 ATE1 TMOD3 TNRC18 KIF21A FAM171A1 TTC7B ALG13 SFPQ TAF3 UBR5 LEMD3
IPO7 CCDC57 RPS15 TENT2 LARP1B NME7 CRPPA SQLE KIF14 UBE3D TNPO3 ITCH TMC6 DNAJC3 PPARD PIF1 RPL5 SEPTIN9 TPST2 NR2C2 BAG4 CALN1 CNOT9 STYXL1 MAP2K1
VPS13B RPRD1A SLC7A11 MAGT1 CMSS1 MAP4K4 AP3D1 SH2B3 WASL SESN2 PCCA PTMA LRBA ATP2B1 NPC1 SET RHD GTF2H1 POLR3E ESYT1 RAB10 RPL30 MCCC2 SLC2A1 HNRNPF
ASPM STAG2 TMEM168 RBM39 SSR3 POLR1A CD46 MTPN TAF12 NUP214 ENOSF1 CABIN1 CUTA TPR MCM7 RAB2A EGLN1 RAB11FIP1 DDI2 CDYL NALF1 BCAT1 SRP72 SRBD1 DNM1
SGO2 PRKD2 PPIB FBXO34 WDR43 PRRC2C TACC3 UEVLD PIGG EIF4B ARFGEF2 ELOVL6 ROCK2 ESF1 CDK5RAP2 CHEK1 HSPG2 TMEM131L UBE2G2 DCAF7 TAF2 EIF4G2 AQR RUSC2 TTC17
ASXL2 FDPS USP47 RSRP1 FCHO2 TRIB3 PRDX5 PRC1 VRK3 RPS5 SKP1 RPL37A YDJC ITGA5 CHLSN LMBR1 ATP2A2 VPS35L FDFT1 ERI3 EIPR1 RIPOR3 FNBP4 CLSTN1 CANX
ANTXR2 ABCA7 IFNAR1 MDN1 ANKIB1 SH3BGRL3 CLCN7 GART FGGY DDX6 ADD3 MKNK2 EML4 EIF1 ATP2A3 VPS45 WDR70 MYADM PTPN12 TM2D1 CDK17 ATP5F1B SMURF1 OGA STXBP5
PPM1G PRKACB TBC1D22A LSG1 EVL PSMD14 SERBP1 RAP1GDS1 ZNF75A UBN2 VIM EIF2S3 PEX26 SAPCD2 KCTD20 HPCAL1 POLA1 AIG1 HIVEP1 TRIM44 RHAG COA1 CDIN1 CUL3 NEDD4
HDGF NPEPPS SCAI HACD3 PTBP2 TIMP1 AAGAB CHKA RNMT ANP32B PABPC1 FBXW7 SERGEF NR3C1 KAZN MLXIP KRT8 TFRC MAPRE2 TUBA1C MARCHF6 AFF4 HADHB EEF2 COXFA4
HIC2 UBTF NSD1 TTC28 WWOX CERS6 MBNL2 ACSS2 PRKDC CREB3L2 UBR2 VKORC1L1 CEP350 SYNGAP1 RPS18 OXSR1 LEPROT ESRRB CCDC88A MSI2 CDK6 PARP1 SESN1 OPA3 APRT
MAP1B ATP6V0A2 TARS1 TM9SF4 SAMTOR LPCAT3 PTP4A2 KMT2A MAP3K5 NCKAP1 RESF1 DOCK11 RPL7A PSMA7 STRN MBD5 LEPROTL1 GTF3C2 DDX56 TMEM161A EIF3H PIK3CA UCHL5 TOMM20 RBM15
LIN28B RFX2 SUPT3H HMGA1 NAA15 KIF2C METAP1 CWC27 BRWD1 INTS8 ACSL3 NOL8 KDM5B IFT74 EZH2 ARL15 BCL2L1 HDAC1 DARS1 HNRNPD OGDH NDC80 SCAF4 MIA3 DIAPH1
CEP85L ADAMTS3 RHBDD3 DYNLL1 DENND4A TXLNG GDNF RPL35A CSMD1 FOXP1 DMXL1 GOLPH3 ZDHHC3 SLTM TCF3 MYO9B TNIK LRRFIP2 ZKSCAN1 MPC1 EPHB6 RNF24 BRCA1 AGO3 SMG1
ABL2 ASAP1 PSMA1 TUBB6 PDS5A CHID1 NEK1 MZF1 ACSM3 RUNX1 TOR1AIP1 BCOR ORC3 RNF215 RPL18 NUP210 GOLGA4 FBXL13 SNX9 MAPK1 LASP1 WARS1 SRPK1 BICRAL
